Set: CPC013 MCF7 24H-BRD-K44540157-10.0
Species: Homo sapiens
Database: Enrichr library LINCS L1000 Chem Pert
Set type: genes differentially expressed after treatment with a drug or compound
Resource: https://clue.io/

Up-regulated or higher (23):
- ADH5 (alcohol dehydrogenase 5 (class III), chi polypeptide)
- ADRA1A (adrenoceptor alpha 1A)
- ANK1 (ankyrin 1)
- AOX1 (aldehyde oxidase 1)
- AP2S1 (adaptor related protein complex 2 subunit sigma 1)
- APOE (apolipoprotein E)
- ARHGEF10 (Rho guanine nucleotide exchange factor 10)
- ASIC2 (acid sensing ion channel subunit 2)
- CLCNKB (chloride voltage-gated channel Kb)
- CST6 (cystatin E/M)
- CYP2A7P1 (cytochrome P450 family 2 subfamily A member 7 pseudogene 1)
- FANCC (FA complementation group C)
- GABRB3 (gamma-aminobutyric acid type A receptor subunit beta3)
- GNL3L (G protein nucleolar 3 like)
- IL16 (interleukin 16)
- KCNF1 (potassium voltage-gated channel modifier subfamily F member 1)
- NPM1 (nucleophosmin 1)
- PNP (purine nucleoside phosphorylase)
- PPP6R1 (protein phosphatase 6 regulatory subunit 1)
- PTGES (prostaglandin E synthase)
- PTK2B (protein tyrosine kinase 2 beta)
- TGFBR2 (transforming growth factor beta receptor 2)
- UBQLN2 (ubiquilin 2)

Down-regulated or lower (57):
GFI1B, RPN1, ARHGDIB, BTN3A1, GPATCH3, KIFBP, CD84, ATP5MJ, COA1, PSME2, CLDN9, ST3GAL5, DEGS1, C6orf47, GABRG2, APPBP2, CDC14A, LAGE3, GNAS, ADAM5, H2BC5, GUCA2B, FERMT2, CD86, ASB1,
C2CD2, DCAKD, CENPA, DUSP3, LSR, ACTB, TIMM17B, AMD1, DAXX, GPR25, IL6ST, ALAD, GNB3, NET1, HROB, GRK3, STAT5B, CES3, ATP6V1D, COL5A1, ARMC8, MYL9, IPO9, FGF18, BAD,
BCL10, NR0B1, ADI1, CD47, LLPH, ZC2HC1C, CXCL2
